ZFR
Homo sapiens, CM4AI KOLF21J CRISPRi Gene Perturbation Atlas, Harmonizome

Up-regulated genes (243):
TMEM156, CELA2A, ZPBP, HECTD3, ACER1, SIDT1, ERICH6B, CSF3R, ANXA13, MYO1G, LRRK1, PCDHGA12, PLGLB1, NEXMIF, NSUN5, SERPINA12, LRRC73, NR2F2, TMEM267, PTGDR2, URAD, MORC1, MSC, SNAI2, C7,
M6PR, TREX2, PNMA5, GIMAP4, FBXL8, SNF8, ERN2, PINX1, WASHC3, BRWD1, DUSP8, POU3F1, LRRC23, MUCL1, NFKBIE, MS4A4A, CHRM1, ZBED6, STX11, ORMDL1, SPEGNB, MS4A4E, CROCC2, TBX3, SPINK1,
HIBADH, BRDT, DBH, DRD2, CIAO3, OR13G1, ADGRG6, GPR179, NTRK2, TRPA1, SHOX, KCNK7, RBM15B, ST6GALNAC2, FGF21, PRDM13, MINDY4B, CBFA2T2, TMEM31, GRIN2C, APLP1, C7orf57, LOC124902436, MAPK15, RSPH6A,
CLCNKB, RBM17, TRAPPC12, RCBTB2, LAMB4, NPTXR, PHF24, LTK, TCAP, NRCAM, FOXL1, LY96, SMIM23, GZMM, THTPA, ANKAR, OR2A5, LOC124901449, DLG4, PLIN4, TMPRSS15, SLC39A13, SLC9B2, HHAT, ZFP57,
ARL6, CMTM2, TEF, POTEE, NRGN, DLL4, CCDC18, GIT1, UGT2B4, BRWD3, KCTD13, PRDM14, MOV10L1, KCNF1, SLC6A13, CCNB3, TBC1D32, KLHL35, FGF20, HLA-DMB, NHS, APOBEC4, KRTAP5-11, RAB29, GH2,
TYROBP, SLC2A11, DMP1, FAM174A, DERPC, FOXN4, NMNAT2, ALG10B, DNAJC22, MEPE, TPTE2, ILDR2, HLX, TMEM119, ARHGAP36, SELENOM, NEUROD1, P2RY2, SCN7A, SLCO4C1, LCNL1, CALHM5, IRX4, TRAPPC3, APOL6,
MYF6, CCL25, GZMA, TMEM215, NAA11, AFAP1, LRRC4B, HABP4, USP19, TK1, B3GNT3, IRS1, ZSCAN2, IRGM, FIBIN, C11orf16, PPFIBP1, LDHC, SPINT3, ICE2, ATP6AP2, CACNA1S, CHST12, DEFB131B, SBSN,
UBN2, RFFL, CSTL1, SLC22A9, TTLL8, NEU4, CXCR6, KIAA1328, ENTPD3, HPGDS, THPO, CNTF, PSMF1, AMN, HIGD1C, SLC6A2, TCEA3, NAA40, ITGB7, INSRR, EOMES, C9orf50, MALT1, MACF1, ACBD5,
C1QL2, TRAT1, MYO6, GRIA2, MFAP4, REN, NUPR1, IRAG2, OTOS, CBFA2T3, IMPG2, GAGE10, SOX4, DRC7, GAL3ST2, NLGN4X, RHNO1, TEX19, LIPC, MUC1, IRX5, POU4F1, LRRC36, TARM1, CYP4B1,
EBLN1, FBXL12, ENPEP, PLA2G7, GTSF1, KCNK3, ARSA, SLC44A4, OR6V1, EIF2S3B, GPR85, FYB1, DPP7, LGALS2, ASZ1, DPPA3, RHAG, CSNK2A1
